Organism: Mus musculus (genes given as human orthologs)
Source: ChEA3 benchmark signatures
Content: genes that go up after a single transcription factor is knocked out, knocked down or overexpressed (GEO study)

Genes (232):
ABCG1 ACAT2 ACOT7 ACTR3 ACYP1 ADGRG1 ADGRL4 AFF3 AHSP AKAP11 ANXA4 AP4M1 ASAH1 ASF1B ATP6V1F B2M B4GALT1 B4GALT7 BLOC1S2 BORCS5 BRK1 CALR CAT CBX3 CCR1
CCR2 CD27 CD34 CD48 CD53 CD93 CDC25B CENPQ CEP170 CEP55 CERS6 CLN6 COG3 COMT CORO2A CORO7 COX6B2 CPA3 CPNE1 CRLF2 CRLS1 CSF1R CTU2 D2HGDH DAP3
DDX3X DEK DHRS3 DNMT1 DPP4 DUSP1 DUSP6 ECT2 EEF1A1 EEIG2 EGR1 EHD4 EHMT1 EIF3I EIF4B EMB ERI1 ERO1A F13A1 FABP5 FAM13B FBXL17 FBXO11 FCER1A FCER1G
FIZ1 FLNB FOS FUS FXYD5 GBP7 GDF3 GDPD3 GJA1 GLO1 GLTP GNL3 GOLGA7 GON4L GPR171 GRIA3 GTF2A2 H6PD HEATR3 HEBP1 HNRNPA3 HNRNPK HSD17B12 HYCC1 IDH1
IDI1 IER3 IFITM1 IFITM3 IFT140 IK IL5 INO80C IQGAP2 ITGA1 JOSD1 KDM2B LARP1 LLPH LRATD2 LRWD1 LYPLAL1 LYRM4 MACROH2A1 MAK16 MAP3K1 MAP3K5 MAT2A MDC1 MORF4L1
MRFAP1 MRPL32 MRPS30 MTHFD1L MTRR MYADM MYO18A NAP1L1 NAP1L4 NCOA3 NCOA5 NEMP2 NLRC5 NNT NOP10 NR1I4 OSBPL11 OSBPL8 P2RX7 PCNT PDCD4 PDSS2 PDXP PEBP1 PERP
PLAAT3 POLR3GL PPIA PPIL1 PPP1CB PRDX2 PRELID3B PREX1 PRR13 PSIP1 PTGES3 PTMA PTP4A2 PTP4A3 RBAK RBM45 RBM48 RGS18 RNF141 RNF217 RPL28 RPL3 RPL36A RPL6 RPS15A
RPS5 S100A10 S100A9 SELENOP SGO2 SLC25A4 SLC35E2A SLC35E3 SLC38A1 SLC49A4 SMIM15 SMIM7 SNHG8 SNX10 SNX17 SPN STAT1 SUDS3 SUMF1 TCEAL8 TDG TET2 TEX2 TGFBI TIGD3
TIMMDC1 TMEM176A TMEM176B TMEM184B TMEM71 TMUB2 TMX4 TPM3 TRAPPC8 TRIT1 TRMT112 TUBA1B TUSC1 TYROBP UAP1 UBALD2 UBC UBE3D UPF1 UROD UTP4 UTRN VAMP7 VBP1 VHL
VIM VKORC1 XIST YWHAE YWHAZ ZBTB18 ZRANB2

Experiment: TET2 KO MOUSE GSE27816 CREEDSID GENE 458 UP
